CPC009 HA1E 6H-BRD-K08463963-10.0
Homo sapiens, Enrichr library LINCS L1000 Chem Pert

Set type: genes differentially expressed after treatment with a drug or compound
Resource: https://clue.io/

Up-regulated or higher (165):
AASS, ABCD3, ABHD2, ACO2, ADAM11, ADAMTS7, ADARB1, ADCK2, ADH5, AGK, AKR1C3, ALG8, ANKRD10, ANKRD36BP2, AP2S1, APOE, AQP1, ARHGAP33, ARHGAP35, ARID4B, ARL6IP1, ASRGL1, ATP11A, ATP2B3, ATP6V0A1,
ATXN1, AURKA, BATF, BCLAF1, BSPRY, BTBD7, C11orf71, C5, CA4, CACNG5, CALU, CAPG, CAT, CCDC59, CCL25, CCL5, CCR9, CD44, CDC42, CDH10, CEP104, CEP72, CEP76, CLCNKB, CMAS,
COPZ2, CTF1, CUL9, CYP51A1, DEFB1, DGCR11, DICER1, DNAH6, DSG2, EDA2R, EHMT1, ELF5, EN1, ENDOU, ENTREP3, ERG, FAIM, FBXL12, FBXO9, FNBP1, FOXC2, GAPDH, GK2, GRIK1, GTF2E2,
H4C4, HDAC6, HEMK1, HGD, HNF4G, HOMER2, HSP90B1, HSPG2, HSPH1, IGFBP1, IGFBP2, IGHM, ITGA7, ITGB2, ITGB3, ITGB4, ITM2B, JPT2, KIF18B, KIF5C, L1CAM, LAP3, LRPAP1, LRTM1, NABP1,
NFIB, NOSIP, NOX4, NPEPL1, NPHP4, NPRL3, NPTN, NPTX1, NPY, NR0B1, NR0B2, NR3C1, NREP, NRG1, NRIP3, OR10H2, PHGDH, PKLR, PLCB3, POLG2, PPCDC, PPP1CA, PPP1CB, PPP1CC, PPP2R5B,
PPP2R5C, PRCP, PRKAG2, PRPF18, PSMB5, PTK2B, PTPRF, REEP4, REEP5, RITA1, RNF167, RPA1, RREB1, SFI1, SKIC2, SLC27A3, SLC30A3, SMNDC1, SMYD3, SOS2, SOX11, SPAG7, SYNRG, TADA3, TAF4,
TBC1D1, TDRD3, TJAP1, TM4SF1, TMCO1, TSKU, UBE2C, UBE3B, UBQLN2, UTP14A, WASHC3, WNT7A, WSB2, ZNF10, ZNF586

Down-regulated or lower (54):
ACOT7, ARTN, ATP5PO, ATP7A, ATP8A1, ATXN7L1, B4GALT7, BABAM2, BBIP1, BBS4, BCAT1, BFAR, BLOC1S1, CBX8, CDC42BPA, CENPM, CEP164, CHD3, CHN2, CHRNG, CIB2, CLDN7, CLUL1, CPNE6, CREB1,
CSPG5, DACH1, DNAH3, DPM3, DSP, DUSP4, EEF1G, EGFR, EGOT, EXT2, FPGS, GABRP, GADD45A, GNG11, GOLPH3L, GPAA1, HPCAL4, LINC00588, LYRM1, PIN1, PPIG, PPP1R17, RPA1, RPP38, SEC22B,
SKP1, ST6GALNAC2, TGFBR2, ZNF821
